methotrexate homo sapiens gpl570 gse11440 chdir
Homo sapiens, Enrichr library Drug Perturbations from GEO 2014

Study: GSE11440
Set type: genes differentially expressed after treatment with a drug or compound
Resource: http://www.ncbi.nlm.nih.gov/geo/

Up-regulated or higher (1880):
AAGAB AAMP ABCC4 ABCD3 ABCE1 ABCF1 ABCF2 ABCG2 ABHD11 ABHD17C ABHD2 ABRACL ACLY ACTB ACTG1 ACTN4 ACTR2 ACTR3 ACYP1 ADAM10 ADAR ADNP ADNP2 ADPGK ADRM1
AEBP2 AGAP3 AGFG1 AGK AGMAT AGO2 AGPS AHSA1 AIFM1 AIMP1 AIMP2 AK1 AK2 AK3 AK4 AKAP1 AKAP11 AKIP1 AKIRIN1 AKIRIN2 ALDH18A1 ALDH1A1 ALDH1A3 ALG5 ALPK3
ALYREF AMD1 AMMECR1 ANAPC1 ANAPC16 ANAPC5 ANAPC7 ANKS1A ANLN ANO6 ANP32A ANP32B ANP32E ANP32F ANXA11 ANXA13 ANXA4 AP1S3 AP2B1 AP3M1 API5 APIP APOBEC3B APTX AQP3
AQR ARAP2 AREG ARF4 ARFGEF1 ARFGEF2 ARGLU1 ARHGAP18 ARID1A ARIH1 ARL5A ARL6IP6 ARMC1 ARPC1B ARPC2 ARPC4 ARPC5L ARPP19 ARRDC4 ASAP1 ASCC3 ASCL2 ASPM ASRGL1 ASXL1
ATAD2 ATAD3A ATF1 ATF3 ATG3 ATG5 ATIC ATL2 ATP10B ATP1B1 ATP2A2 ATP2C1 ATP5F1C ATP5F1E ATP5IF1 ATP5MF ATP5PB ATP6AP1 ATP6V0B ATP6V0C ATP6V0D1 ATP6V1C1 ATP6V1F ATP6V1G1 ATP8B1
ATP9A ATR AUNIP AURKA AURKB AUTS2 AVEN AZGP1 AZIN1 B2M B3GALT6 B4GALT1 B4GALT5 BAG1 BANF1 BAX BCAP31 BCAS2 BCL2L12 BCLAF1 BGN BID BIRC5 BLCAP BLOC1S6
BMP4 BOP1 BORA BRCC3 BRD2 BRI3BP BSCL2 BSG BST2 BTBD1 BTBD10 BTF3 BTG1 BTG3 BTNL9 BUB1 BUB1B BUB3 BUD23 C11ORF48 C11orf58 C12orf75 C15orf40 C19orf33 C19orf48P
C1GALT1C1 C1orf198 C1QBP C2CD5 C2orf69 C5orf24 C8orf33 CAAP1 CACYBP CALM1 CALML4 CALU CAMK2D CAMTA1 CAPRIN1 CAPZA1 CAPZA2 CARS1 CASP2 CASP4 CASP8AP2 CBFB CBX3 CBX5 CCDC47
CCDC59 CCDC85B CCN2 CCNA2 CCNB1 CCNB2 CCND1 CCND3 CCNE2 CCNH CCNL2 CCNQ CCT2 CCT3 CCT6A CCT8 CCZ1B CD164 CD24 CD46 CD81 CDC20 CDC37 CDC40 CDC42SE1
CDC42SE2 CDC50A CDC5L CDC6 CDCA3 CDCA7 CDH1 CDK1 CDK4 CDK5RAP1 CDKN2A CDKN3 CEACAM1 CEACAM6 CENPE CENPH CENPK CENPN CENPU CENPV CENPW CEP55 CEP57 CERS2 CETN2
CFAP298 CFAP97 CFL1 CFLAR CHCHD2 CHCHD3 CHCHD7 CHD7 CHEK1 CHMP4B CHMP4C CHMP5 CHORDC1 CHP1 CHPT1 CHRNA5 CHST4 CIAO2A CIAPIN1 CISD1 CKAP5 CKLF CKS1B CKS2 CLCN3
CLDN1 CLDN7 CLEC18C CLIC5 CLN6 CLSTN3 CLTA CLTC CMAS CMC2 CMPK1 CMPK2 CMSS1 CNBD2 CNBP CNN2 CNOT1 CNPY2 COA4 COA7 COG5 COMMD4 COMMD7 COPB2 COPS2
COPS5 COPS6 COPS8 CORO1C COX11 COX16 COX17 COX5A COX6C CRA CRABP2 CRACR2B CREB3L1 CRYBG1 CS CSE1L CSNK1A1 CSPP1 CSTF3 CTBP1 CTDSPL2 CTNNAL1 CTNNB1 CTNNBL1 CTNND1
CTPS1 CTR9 CTSA CTSC CTSH CTSS CTTN CUL1 CUL4A CWC15 CXADR CYB561 CYC1 CYFIP1 CYRIB CYSTM1 DAZAP1 DAZAP2 DBF4 DBI DCAF12 DCAF13 DCAF6 DCK DCTD
DCTPP1 DDAH1 DDC DDIAS DDX10 DDX11 DDX18 DDX21 DDX27 DDX39A DDX3X DDX42 DDX5 DDX56 DDX6 DDX60 DEK DENND4C DEPDC1 DEPTOR DERL1 DESI2 DGAT2 DHX15 DHX9
DIDO1 DIMT1 DIS3 DKC1 DLAT DMAC1 DMXL2 DNAJA1 DNAJA3 DNAJA4 DNAJB1 DNAJB6 DNAJC15 DNAJC2 DNAJC7 DNAJC8 DNAJC9 DNM1L DNMT1 DONSON DPP3 DPP8 DPYSL2 DRG1 DSCC1
DTX3L DTYMK DUS1L DUT DYNC1LI2 DYNLL1 DYNLRB1 E2F8 EAF1 EBAG9 EBPL ECHDC1 EED EEF1A1 EEF1A1P9 EEF1D EEF1E1 EFR3A EFTUD2 EHF EI24 EID1 EIF2AK1 EIF2AK2 EIF2B3
EIF2S1 EIF2S2 EIF3B EIF3C EIF3D EIF3E EIF3F EIF3H EIF3J EIF3K EIF4A1 EIF4A3 EIF4E EIF4G2 EIF4H EIF5 EIF5A EIF6 ELAVL1 ELF3 ELF4 ELL3 ELOC EMC2 EMC4
EMC8 EMD EMG1 ENC1 ENO1 ENOPH1 ENY2 EOLA1 EOLA2 EPPK1 EPS8L1 EPS8L3 ERAP2 EREG ERGIC2 ERGIC3 ERMP1 ESRP1 ESYT2 ETF1 ETNK1 ETS2 EWSR1 EXOC6 EXOSC4
EXOSC7 EXOSC9 EXT1 EZH2 F2R F8A3 FABP5 FADD FAF1 FAM111A FAM120A FAM216A FAM221A FAM50A FAM76B FAM91A1 FANCI FAR1 FAR2 FARSB FASTKD2 FAT1 FAU FBL FBXO22
FDX1 FEN1 FGF19 FHL2 FIGNL1 FKBP11 FKBP4 FKSG49 FLJ22536 FLJ44790 FLNA FMC1 FMR1 FOXJ3 FOXO3 FOXP1 FRG1BP FRYL FSTL1 FUBP1 FUCA2 FUNDC2 FUS FUT4 G3BP2
G6PD GABARAPL2 GABPB1 GABRE GADD45A GALNT7 GANAB GAPDH GAPT GART GAS5 GASK1B GATA6 GATAD2A GATC GBP1 GBP3 GCH1 GCHFR GCNT3 GDF15 GDI1 GDI2 GEMIN7 GFPT1
GFUS GGCT GID8 GINS1 GLIPR1 GLO1 GLS GLUL GM11818 GMDS GMFB GNAI1 GNAS GNB1 GNG5 GNL2 GNL3 GOLT1B GOSR1 GOT2 GPAA1 GPATCH4 GPBP1 GPBP1L1 GPC4
GPN3 GPRC5A GPX1 GPX2 GPX4 GRHL2 GRPEL1 GRSF1 GSE1 GSPT1 GSS GSTK1 GTF2A2 GTF2H1 GTF2H2 GTF2I GTF3A GTF3C6 GTPBP4 GTSE1 GUSB GXYLT1 H1-0 H2-M10.4 H2AJ
H2AZ1 H2AZ2 H3-3B HACD3 HADH HARS1 HAT1 HAUS1 HAUS2 HAUS6 HAUS7 HBS1L HCCS HCG_39912 HDAC1 HDAC2 HDDC2 HDGF HDHD2 HEBP2 HELLS HENMT1 HERC6 HES6 HEXA
HEXB HIGD1A HINT1 HIPK3 HIRA HJURP HLA-A HLA-B HLA-C HLA-E HLA-F HLA-G HLA-H HMCES HMGB1 HMGB2 HMGB3 HMGB3P1 HMGN1 HMGN2 HMGN3 HMMR HNRNPA1 HNRNPA1P27 HNRNPA2B1
HNRNPA3 HNRNPAB HNRNPC HNRNPD HNRNPDL HNRNPF HNRNPH1 HNRNPH3 HNRNPK HNRNPL HNRNPM HNRNPR HNRNPU HNRNPUL2-BSCL2 HNRPA3 HOXA10 HOXA11 HOXA13 HOXA3 HOXA5 HOXB3 HP1BP3 HPDL HPRT1 HSBP1
HSP90AA1 HSP90AB1 HSP90B1 HSPA14 HSPA1B HSPA4 HSPA4L HSPA8 HSPA9 HSPD1 HSPE1 HSPH1 HTATIP2 HTATSF1 HYLS1 HYPK IAH1 IARS1 ICE2 IDE IDH2 IDH3A IDH3G IDS IER2
IER3 IFI16 IFI27 IFI30 IFI44 IFI6 IFIT1 IFIT3 IFITM1 IFITM2 IFITM3 IFNGR1 IFRD1 IGF2BP3 IGFN1 ILF2 ILF3 IMP3 IMPA1 INPP1 INTS12 INTS13 INTS14 INTS6 INTS8
IPO5 IPO7 IPO9 IQCB1 IQGAP1 IRAK1 IRF3 IRF9 ISCU ISG15 ISG20L2 ISOC1 IST1 ITGA1 ITGA2 ITPRIPL2 IVNS1ABP JOSD1 JPH1 JPT1 KANK1 KARS1 KAT5 KBTBD2 KCNE3
KDELR2 KDELR3 KIF13A KIF18A KIF20A KIF23 KIF2A KIF2C KIF4A KIF5B KIZ KLHL9 KLK10 KLK11 KLK6 KLRC2 KMT2C KNL1 KNSTRN KRT17 KRT18 KRT19 KRT20 KRT8 LACTB2
LAGE3 LAMP1 LANCL2 LAP3 LAPTM4B LARP4 LARP4B LARP7 LBR LCLAT1 LCN2 LDHB LDLR LEPROT LGALS2 LGALS3BP LGALS4 LILRB1 LIMA1 LIN7C LINC00621 LINC00623 LMBR1 LMNB1 LMO4
LOC100131262 LOC100506761 LOC100507455 LOC100510649 LOC151009 LOC220906 LOC285359 LOC286052 LOC388796 LOC389831 LOC391020 LOC401002 LOC402057 LOC642558 LOC643300 LOC728026 LOC728613 LOC729599 LOC732199 LRATD2 LRP11 LRP8 LRR1 LRRC47 LRRC57
LRRC59 LSM12 LSM3 LSM4 LSM7 LTAP1 LTV1 LUC7L2 LUZP6 LY6E LY75 LYAR LYPLA1 LYRM2 LYSMD2 LYZ MAD2L1 MAIP1 MALAT1 MAN1A1 MAN2A1 MAP1LC3B MAP2K1 MAP3K1 MAP3K20
MAP3K5 MAP7 MAPK1IP1L MAPK6 MAPKAPK5 MAPRE1 MARCHF7 MARCKS MARCKSL1 MARS1 MATR3 MBNL2 MBNL3 MCCC2 MCFD2 MCL1 MCM10 MCM2 MCM3 MCM4 MCM6 MCM7 MDK MDM2 ME1
MEA1 MEAF6 MECOM MED17 MED21 MED30 MEIS2 MELK MEPCE MESD MEST MET METAP2 METTL21A MFAP1 MGAT2 MGAT5 MGST1 MGST2 MICAL2 MICOS10 MINDY3 MIR1244-2 MIR21 MKNK2
MLEC MLH1 MLX MMADHC MMGT1 MMP7 MNS1 MOB3B MOB4 MOCS2 MORF4 MORF4L1 MOSPD1 MPHOSPH6 MPLKIP MRPL1 MRPL13 MRPL15 MRPL16 MRPL17 MRPL18 MRPL23 MRPL27 MRPL32 MRPL39
MRPL42 MRPL44 MRPL49 MRPL58 MRPS11 MRPS12 MRPS15 MRPS18C MRPS21 MRPS22 MRPS23 MRPS28 MRPS33 MRPS35 MRPS7 MRTO4 MT-ATP6 MT-CO2 MT-ND2 MT-ND6 MT1E MT1F MT1HL1 MT1X MT2A
MTAP MTCH2 MTERF3 MTFR1 MTFR2 MTMR1 MTO1 MTREX MUC13 MUC20 MUC3B MX1 MYADM MYB MYBL2 MYCBP MYD88 MYLK MYO10 MYO19 MYO3B MYO5C MYO6 MZT1 NAA15
NAA50 NACA NAE1 NAP1L1 NAP1L4 NAPA NAPRT NARS1 NASP NAXE NBN NCAPD3 NCAPG NCAPG2 NCBP1 NCK1 NCOA7 NDC1 NDFIP2 NDUFA10 NDUFA9 NDUFAB1 NDUFAF4 NDUFAF6 NDUFB2
NDUFB9 NDUFS3 NDUFS4 NEAT1 NECTIN2 NEDD4L NEK6 NELFCD NELFE NETO2 NFE2L1 NFE2L2 NFKBIZ NFX1 NGRN NHERF1 NHSL1 NICOL1 NIFK NIPA2 NIT2 NMB NMI NMT1 NNMT
NOC3L NOL7 NOL8 NOM1 NONO NOP10 NOP58 NOSIP NOX1 NPIPA1 NPTN NQO1 NR2F2 NR2F6 NRIP1 NSA2 NSD2 NSDHL NSMAF NSMCE2 NSUN5 NSUN5P2 NUB1 NUCKS1 NUCLEOLIN
NUDC NUDCD1 NUDT21 NUDT3 NUDT4 NUDT5 NUF2 NUFIP2 NUP107 NUP153 NUP205 NUP35 NUP50 NUP54 NUP62 NUP85 NUP88 NUP93 NUP98 NUS1 NUSAP1 NUTF2 OAS1 OAS3 OAZ1
OCIAD1 OGT OIP5 OIP5-AS1 OLA1 OMA1 ORC3 ORMDL1 OSGIN2 OTUD6B PA2G4 PAAF1 PABIR2 PABPC1 PABPC1L PABPC3 PABPC4 PAGR1 PAICS PAK1IP1 PAK2 PAPOLA PARD6B PARP12 PARP14
PARP2 PARP4 PARP6 PARP9 PARVA PATL1 PAWR PAXIP1 PBDC1 PBRM1 PCBD1 PCID2 PCLAF PCNA PCNP PDAP1 PDCD2 PDCD6 PDE12 PDGFC PDIA3 PDIA4 PDLIM5 PDPK1 PDRG1
PDS5A PDS5B PDZK1 PDZK1IP1 PEBP1 PEDS1-UBE2V1 PELI1 PELO PERP PEX2 PEX3 PFDN2 PFDN4 PFDN6 PFKM PFN1 PGP PHACTR2 PHB1 PHC3 PHF5A PHF6 PHIP PHLDA2 PI3
PICALM PIGP PIGY PIK3AP1 PIK3C2A PIK3CB PIK3R1 PIM3 PITPNA PITPNB PJA2 PKM PKN2 PLAAT4 PLD1 PLEKHB2 PLIN2 PLK1 PLOD3 PLP2 PLS1 PLSCR1 PM20D2 PMS1 PNISR
PNN PNP PNPT1 PNRC2 POLD3 POLE4 POLR1B POLR1G POLR2D POLR2E POLR2F POLR2K POLR3K POU2AF3 PPA2 PPAT PPFIA1 PPHLN1 PPIA PPIB PPIF PPP1R7 PPP2CA PPP2R1B PPP2R3C
PPP4R2 PPP6C PPP6R3 PQBP1 PRC1 PRDX4 PRELID3B PRIM1 PRKDC PRMT1 PROCR PROM1 PRP4K PRPF19 PRPF3 PRPF4 PRPF40A PRPF6 PRPS1 PRR13 PRRC2C PRSS1 PRSS2 PRSS3P2 PRTFDC1
PSIP1 PSMA1 PSMA4 PSMA7 PSMB10 PSMB2 PSMB4 PSMB5 PSMB7 PSMB8 PSMB9 PSMC2 PSMC3 PSMC4 PSMC6 PSMD1 PSMD12 PSMD4 PSME1 PSME2 PSME3 PSMG3 PTBP1 PTBP3 PTCD1
PTDSS1 PTGES2 PTGES3 PTK2 PTMA PTMAP7 PTP4A1 PTPMT1 PTPN11 PTPN12 PTPRK PTPRO PTS PTTG1IP PUF60 PUM1 PUM3 PUS1 PUS7 PVR PVT1 PWP1 PXDC1 PXYLP1 PYROXD1
QNG1 QPRT RAB11A RAB18 RAB20 RAB21 RAB22A RAB2A RAB5IF RAB8A RAC1 RACGAP1 RACK1 RAD21 RAD23B RAD50 RAD51 RAE1 RALA RALY RAMAC RAN RANBP1 RANBP2 RANBP9
RAP1B RAP2B RAP2C RARRES1 RARS2 RASEF RASSF3 RB1CC1 RBBP4 RBBP8 RBIS RBM17 RBM25 RBM28 RBM3 RBM39 RBM47 RBM7 RBM8A RBMS1 RBMX RBMX2 RBPJ RC3H2 RCC1
RCC2 RCN2 RDH11 RELL1 REPIN1 REPS1 RER1 REV3L RFC3 RFC5 RFESD RFK RFWD3 RGCC RGPD5 RHOA RIN2 RIOK3 RIOX2 RLIG1 RMDN3 RNASEH2A RNASET2 RND3 RNF114
RNF138 RNF139 RNF141 RNF145 RNF19B RNF7 RNPS1 ROMO1 RP6-213H19.1 RPE RPF2 RPL10 RPL13A RPL13AP5 RPL14P1 RPL18 RPL21P16 RPL22L1 RPL23A RPL24 RPL26 RPL27 RPL27A RPL30 RPL4
RPL7 RPL7A RPL7L1 RPL8 RPL9 RPN1 RPN2 RPP25 RPP30 RPRD1B RPS11 RPS12 RPS13 RPS17 RPS19 RPS2 RPS20 RPS24 RPS27L RPS3 RPS3A RPS5 RPS6 RPUSD4 RRM1
RRM2 RRP1B RRS1 RSL1D1 RSL24D1 RSRC2 RTCA RTCB RTF1 RTF2 RTN3 RUMY1 RUVBL1 RUVBL2 RWDD1 RWDD2A S100A2 S100A6 SAAL1 SACK1D SACK1H SAE1 SAMHD1 SAP30 SAT1
SBDSP1 SBSPON SCAF11 SCAMP2 SCNN1A SCOC SCRIB SCYL2 SDAD1 SDC4 SDCBP SEC11A SELENOH SELENOS SELENOT SELENOW SENP6 SEPHS1 SEPTIN2 SEPTIN7 SEPTIN9 SERBP1 SERF2 SERINC1 SERINC3
SERPINA1 SERPINB1 SERPINB6 SERPINH1 SET SETD3 SETD7 SF3B2 SF3B3 SF3B5 SFN SFPQ SGK1 SH3BGRL2 SH3D19 SH3GLB1 SH3KBP1 SH3RF1 SHLD2 SIGMAR1 SINHCAF SKA2 SKAP1 SKIC8 SKP1
SLBP SLC10A3 SLC11A2 SLC16A1 SLC16A4 SLC17A9 SLC18B1 SLC19A1 SLC1A1 SLC25A24 SLC25A32 SLC25A36 SLC25A39 SLC25A46 SLC27A2 SLC2A4RG SLC30A7 SLC36A2 SLC37A1 SLC38A1 SLC38A5 SLC39A4 SLC3A2 SLC40A1 SLC4A2
SLC4A7 SLC52A2 SLC6A8 SLC7A1 SLC7A5 SLC7A6 SLIRP SLTM SMAGP SMC1A SMCO4 SMIM13 SMIM15 SMS SNAP23 SNAPC3 SNAPC5 SNCG SNHG1 SNHG12 SNHG29 SNHG32 SNHG6 SNRNP25 SNRNP40
SNRNP70 SNRPA1 SNRPC SNRPD3 SNUPN SNX18 SNX3 SNX7 SOD1 SORD SOSTDC1 SOX4 SOX9 SP3 SPAG1 SPAG5 SPC25 SPCS1 SPG11 SPG21 SPINT1 SPOPL SPPL2A SPRED1 SPTLC1
SREK1 SRP14 SRP72 SRPK1 SRPRA SRRM1 SRRT SRSF1 SRSF10 SRSF2 SRSF3 SRSF4 SRSF7 SRSF8 SS18L1 SSB SSBP1 SSR4 SSRP1 SSU72 ST13 ST14 ST3GAL1 STAMBPL1 STAT1
STAU1 STEAP1 STIP1 STK24 STK26 STK3 STK38 STK38L STK39 STK4 STRBP STT3A STUB1 STX3 SULF2 SUMO2 SUMO3 SUPT16H SUZ12 SVIP SYBU SYNCRIP SYPL1 SYS1 TAF10
TAF12 TAF15 TAF1D TAF2 TAF4 TAGLN2 TAP1 TAP2 TAPBP TARDBP TATDN1 TAX1BP3 TBC1D31 TBCA TBL2 TBPL1 TCEA1 TCERG1 TCF12 TCF3 TCF7 TCP1 TDG TEAD1 TERF1
TFAP2D TFDP1 TFF1 TFPI TFRC TGFBI THAP9-AS1 TIA1 TIMELESS TIMM10B TIMM13 TIMM23 TIMP1 TIPIN TJP1 TJP2 TK1 TLCD1 TM4SF1 TM7SF3 TM9SF4 TMBIM4 TMBIM6 TMC5 TMCO1
TMED2 TMED3 TMED4 TMEM106C TMEM123 TMEM126B TMEM135 TMEM138 TMEM165 TMEM185A TMEM192 TMEM248 TMEM33 TMEM41B TMEM50A TMEM54 TMEM65 TMEM70 TMEM87A TMEM9B TMLHE TMPO TMPRSS2 TMX1 TMX4
TNFRSF12A TNPO3 TNS3 TOMM22 TOMM34 TOMM40 TOMM5 TOP1 TOP2A TOPORS TOR1A TOR1AIP1 TOX3 TP53RK TPD52 TPD52L2 TPGS2 TPM3 TPM4 TPP1 TPP2 TPX2 TRA2A TRAM1 TRAP1
TRAPPC2L TRIB1 TRIM14 TRIM24 TRIM25 TRIM29 TRIM31 TRIM33 TRIM44 TRIM65 TRIP12 TRMT10C TRMT11 TRMT5 TSG101 TSHZ1 TSLIG1 TSLIG3B TSN TSPAN3 TSPAN8 TSPO TSPYL1 TSR1 TTI1
TTK TUBA1B TUBA1C TUBA4A TUBB TUBB4B TUBG1 TUBGCP4 TWF1 TXNDC17 TXNIP TXNL4A U2AF1 U2SURP UBA3 UBA52 UBA6 UBAP2 UBB UBC UBE2B UBE2C UBE2D2 UBE2D3 UBE2E3
UBE2G2 UBE2H UBE2I UBE2J1 UBE2K UBE2L6 UBE2N UBE2Q1 UBE2Q2 UBE2R2 UBE2S UBE2T UBE2V2 UBE3A UBE3C UBL4A UBN2 UBQLN1 UBR1 UBR3 UBR4 UBXN2A UCA1 UCHL3 UCK2
UFC1 UGCG UGGT2 UGT1A3 UGT8 UHRF1 UMPS UNG UPF3A UQCC3 UQCC6 UQCRB USP1 USP3 USP4 USP45 UTP14A UTP18 UTP23 UTP4 VAMP3 VAMP7 VAPB VBP1 VCL
VDAC1 VDAC1P1 VDAC2 VGLL1 VIL1 VMA21 VNN1 VPS26A VPS29 VPS37C VPS50 VRK1 VTA1 WASHC5 WDR1 WDR12 WDR3 WDR33 WDR74 WDR75 WDR77 WEE1 WLS WTAP WWP1
XPO4 XPOT XRCC5 XRCC6 YAP1 YARS2 YBX1 YBX3 YIPF6 YRDC YTHDF1 YTHDF2 YTHDF3 YWHAB YWHAE YWHAH YWHAZ YY1AP1 ZBED10P ZBED5 ZBTB38 ZBTB44 ZC3H11A ZC3H15 ZC3H4
ZC3HAV1 ZC3HAV1L ZCCHC8 ZCRB1 ZDHHC4 ZDHHC5 ZDHHC9 ZFAND5 ZFAND6 ZFAS1 ZFP36L2 ZFP472 ZFP91 ZMAT2 ZMPSTE24 ZNF195 ZNF207 ZNF217 ZNF367 ZNF639 ZNF644 ZNF655 ZNF706 ZNRF3 ZRANB2
ZSCAN4 ZSWIM4 ZWILCH ZWINT ZYX
